Organism: Homo sapiens
Source: Harmonizome dataset Tahoe Therapeutics Tahoe 100M Perturbation Atlas
Set type: drug perturbation
Association: gene-drug perturbation associations by differential expression of gene following drug perturbation
Measurement: gene expression by RNA-seq

Increased expression (100):
- GAPDH (glyceraldehyde-3-phosphate dehydrogenase)
- VIM (vimentin)
- FN1 (fibronectin 1)
- FTL (ferritin light chain)
- AKAP12 (A-kinase anchoring protein 12)
- MT2A (metallothionein 2A)
- PTMA (prothymosin alpha)
- TMSB10 (thymosin beta 10)
- RPL35A (ribosomal protein L35a)
- PABPC1 (poly(A) binding protein cytoplasmic 1)
- RPL23 (ribosomal protein L23)
- HSP90AB1 (heat shock protein 90 alpha family class B member 1)
- GBE1 (1,4-alpha-glucan branching enzyme 1)
- BIRC6 (baculoviral IAP repeat containing 6)
- POTEF (POTE ankyrin domain family member F)
- RPS16 (ribosomal protein S16)
- NFAT5 (nuclear factor of activated T cells 5)
- IMMP2L (inner mitochondrial membrane peptidase subunit 2)
- HSPA5 (heat shock protein family A (Hsp70) member 5)
- PRRC2C (proline rich coiled-coil 2C)
- SPARC (secreted protein acidic and cysteine rich)
- ASPH (aspartate beta-hydroxylase)
- YWHAZ (tyrosine 3-monooxygenase/tryptophan 5-monooxygenase activation protein zeta)
- RPS8 (ribosomal protein S8)
- EIF1 (eukaryotic translation initiation factor 1)
- NAMPT (nicotinamide phosphoribosyltransferase)
- RPL19 (ribosomal protein L19)
- RPS23 (ribosomal protein S23)
- RPLP1 (ribosomal protein lateral stalk subunit P1)
- SND1 (staphylococcal nuclease and tudor domain containing 1)
- RPS6 (ribosomal protein S6)
- MYO10 (myosin X)
- VMP1 (vacuole membrane protein 1)
- YWHAB (tyrosine 3-monooxygenase/tryptophan 5-monooxygenase activation protein beta)
- RPS3 (ribosomal protein S3)
- SMG1 (SMG1 nonsense mediated mRNA decay associated PI3K related kinase)
- ADNP (activity dependent neuroprotector homeobox)
- RPLP2 (ribosomal protein lateral stalk subunit P2)
- VDAC1 (voltage dependent anion channel 1)
- SEPTIN7 (septin 7)
- NPM1 (nucleophosmin 1)
- SETD5 (SET domain containing 5)
- RPL11 (ribosomal protein L11)
- GOLGA4 (golgin A4)
- RPL12 (ribosomal protein L12)
- NUCKS1 (nuclear casein kinase and cyclin dependent kinase substrate 1)
- RPL31 (ribosomal protein L31)
- STAU1 (staufen double-stranded RNA binding protein 1)
- LOC112694756 (uncharaterized LOC112694756)
- KMT2E (lysine methyltransferase 2E (inactive))
- GPC6 (glypican 6)
- ITGB1 (integrin subunit beta 1)
- HDLBP (high density lipoprotein binding protein)
- ANXA2 (annexin A2)
- TAF2 (TATA-box binding protein associated factor 2)
- RPL8 (ribosomal protein L8)
- UBR5 (ubiquitin protein ligase E3 component n-recognin 5)
- ATM (ATM serine/threonine kinase)
- TOP1 (DNA topoisomerase I)
- RNF19A (ring finger protein 19A, RBR E3 ubiquitin protein ligase)
- HSP90B1 (heat shock protein 90 beta family member 1)
- HIVEP3 (HIVEP zinc finger 3)
- SBF2 (SET binding factor 2)
- YBX1 (Y-box binding protein 1)
- GPAT3 (glycerol-3-phosphate acyltransferase 3)
- KDM2A (lysine demethylase 2A)
- TM4SF1 (transmembrane 4 L six family member 1)
- ARIH1 (ariadne RBR E3 ubiquitin protein ligase 1)
- CALR (calreticulin)
- ANKHD1 (ankyrin repeat and KH domain containing 1)
- CALU (calumenin)
- ARF1 (ARF GTPase 1)
- ACBD3 (acyl-CoA binding domain containing 3)
- FUS (FUS DNA/RNA binding protein)
- PTPN12 (protein tyrosine phosphatase non-receptor type 12)
- ACTG1 (actin gamma 1)
- EIF4A1 (eukaryotic translation initiation factor 4A1)
- YWHAE (tyrosine 3-monooxygenase/tryptophan 5-monooxygenase activation protein epsilon)
- MATR3 (matrin 3)
- ABL2 (ABL proto-oncogene 2, non-receptor tyrosine kinase)
- FBL (fibrillarin rRNA 2'-O-methyltransferase)
- RPL26 (ribosomal protein L26)
- MBNL1 (muscleblind like splicing regulator 1)
- S100A6 (S100 calcium binding protein A6)
- DDIT4 (DNA damage inducible transcript 4)
- MKLN1 (muskelin 1)
- IFI16 (interferon gamma inducible protein 16)
- TPT1 (tumor protein, translationally-controlled 1)
- DLG1 (discs large MAGUK scaffold protein 1)
- SIPA1L1 (signal induced proliferation associated 1 like 1)
- OLA1 (Obg like ATPase 1)
- ELL2 (elongation factor for RNA polymerase II 2)
- LMAN1 (lectin, mannose binding 1)
- PPP6R3 (protein phosphatase 6 regulatory subunit 3)
- CTNNB1 (catenin beta 1)
- CCNI (cyclin I)
- RPL36 (ribosomal protein L36)
- NLGN1 (neuroligin 1)
- HS2ST1 (heparan sulfate 2-O-sulfotransferase 1)
- MARCHF6 (membrane associated ring-CH-type finger 6)

Decreased expression (100):
- LAMB3 (laminin subunit beta 3)
- BACE2 (beta-secretase 2)
- GRB10 (growth factor receptor bound protein 10)
- MUC16 (mucin 16, cell surface associated)
- ITGA2 (integrin subunit alpha 2)
- SEMA3C (semaphorin 3C)
- IGF1R (insulin like growth factor 1 receptor)
- PDE4D (phosphodiesterase 4D)
- MAP4K4 (mitogen-activated protein kinase kinase kinase kinase 4)
- IGF2 (insulin like growth factor 2)
- ZC3HAV1 (zinc finger CCCH-type containing, antiviral 1)
- MAST4 (microtubule associated serine/threonine kinase family member 4)
- LMO7 (LIM domain 7)
- IFIH1 (interferon induced with helicase C domain 1)
- OGA (O-GlcNAcase)
- CEMIP (cell migration inducing hyaluronidase 1)
- MYO5B (myosin VB)
- NR3C1 (nuclear receptor subfamily 3 group C member 1)
- KRT17 (keratin 17)
- AKAP13 (A-kinase anchoring protein 13)
- CD55 (CD55 molecule (Cromer blood group))
- RAB1A (RAB1A, member RAS oncogene family)
- PTPRM (protein tyrosine phosphatase receptor type M)
- RAB8B (RAB8B, member RAS oncogene family)
- NEK7 (NIMA related kinase 7)
- TJP1 (tight junction protein 1)
- PERP (p53 apoptosis effector related to PMP22)
- F3 (coagulation factor III, tissue factor)
- ABHD17C (abhydrolase domain containing 17C, depalmitoylase)
- IFIT2 (interferon induced protein with tetratricopeptide repeats 2)
- PELI1 (pellino E3 ubiquitin protein ligase 1)
- ATOSA (atos homolog A)
- SMURF1 (SMAD specific E3 ubiquitin protein ligase 1)
- ATP2C2 (ATPase secretory pathway Ca2+ transporting 2)
- FHIP1A (FHF complex subunit HOOK interacting protein 1A)
- JUP (junction plakoglobin)
- ELF2 (E74 like ETS transcription factor 2)
- MACF1 (microtubule actin crosslinking factor 1)
- TNIP1 (TNFAIP3 interacting protein 1)
- LPP (LIM domain containing preferred translocation partner in lipoma)
- MYO1E (myosin IE)
- KDM6A (lysine demethylase 6A)
- KYNU (kynureninase)
- SLC7A2 (solute carrier family 7 member 2)
- SAMD4A (sterile alpha motif domain containing 4A)
- SPATS2L (spermatogenesis associated serine rich 2 like)
- SMOC1 (SPARC related modular calcium binding 1)
- MEF2A (myocyte enhancer factor 2A)
- BMAL2 (basic helix-loop-helix ARNT like 2)
- ATXN1 (ataxin 1)
- AGAP1 (ArfGAP with GTPase domain, ankyrin repeat and PH domain 1)
- FBXW7 (F-box and WD repeat domain containing 7)
- SP100 (SP100 nuclear body protein)
- SVIL (supervillin)
- PICALM (phosphatidylinositol binding clathrin assembly protein)
- RBM47 (RNA binding motif protein 47)
- UBE2G1 (ubiquitin conjugating enzyme E2 G1)
- USP9X (ubiquitin specific peptidase 9 X-linked)
- GPRC5A (G protein-coupled receptor class C group 5 member A)
- MGAT5 (alpha-1,6-mannosylglycoprotein 6-beta-N-acetylglucosaminyltransferase)
- FOXO3 (forkhead box O3)
- ARID4B (AT-rich interaction domain 4B)
- PHF3 (PHD finger protein 3)
- MED13 (mediator complex subunit 13)
- KMT2C (lysine methyltransferase 2C)
- NPTN (neuroplastin)
- LGALS3 (galectin 3)
- CFDP1 (chromatin remodeling protein CFDP1)
- FNDC3A (fibronectin type III domain containing 3A)
- SSBP2 (single stranded DNA binding protein 2)
- ZNF292 (zinc finger protein 292)
- TCF7L2 (transcription factor 7 like 2)
- ABLIM1 (actin binding LIM protein 1)
- MXD1 (MAX dimerization protein 1)
- SYNE2 (spectrin repeat containing nuclear envelope protein 2)
- NDRG1 (N-myc downstream regulated 1)
- ERO1A (endoplasmic reticulum oxidoreductase 1 alpha)
- OSBPL10 (oxysterol binding protein like 10)
- PSME4 (proteasome activator subunit 4)
- MINDY2 (MINDY lysine 48 deubiquitinase 2)
- NCOR2 (nuclear receptor corepressor 2)
- ESYT2 (extended synaptotagmin 2)
- TBC1D8 (TBC1 domain family member 8)
- RND3 (Rho family GTPase 3)
- LIMCH1 (LIM and calponin homology domains 1)
- HERC4 (HECT and RLD domain containing E3 ubiquitin protein ligase 4)
- FXR1 (FMR1 autosomal homolog 1)
- ZMYM2 (zinc finger MYM-type containing 2)
- STT3B (STT3 oligosaccharyltransferase complex catalytic subunit B)
- UGCG (UDP-glucose ceramide glucosyltransferase)
- ANKRD10 (ankyrin repeat domain 10)
- LCORL (ligand dependent nuclear receptor corepressor like)
- EIF2AK3 (eukaryotic translation initiation factor 2 alpha kinase 3)
- MDM2 (MDM2 proto-oncogene)
- STRN3 (striatin 3)
- TBL1XR1 (TBL1X/Y related 1)
- FAM13A (family with sequence similarity 13 member A)
- MED13L (mediator complex subunit 13L)
- RALA (RAS like proto-oncogene A)
- CUX1 (cut like homeobox 1)

Set: Simotinib_NCI-H2122
Simotinib perturbation in NCI-H2122 cell line (Tahoe Therapeutics)
